Gene list: CRCGN015_MCF10A_48H:H16
Species: Homo sapiens
Database: Harmonizome dataset Carcinogenome Chemical Perturbation Carcinogenicity Signatures
Description: 2-(chloromethyl)pyridine.hcl 99.45 um perturbation at 48 h in MCF10A (Carcinogenome)
Set type: small molecule perturbation
Association: gene-small molecule perturbation associations by differential expression of gene following small molecule perturbation
Measurement: gene expression by L1000 assay

Increased expression (15):
LAGE3 GRWD1 LOC122526780 DCUN1D4 FGFR4 FPGS HMGA2 HLTF POLR1G LUC7L2 KIFBP CCDC85B PUS7 TMEM50A CASP2

Decreased expression (18):
- MSMO1 (methylsterol monooxygenase 1)
- MLLT11 (MLLT11 transcription factor 7 cofactor)
- INPP1 (inositol polyphosphate-1-phosphatase)
- KRT14 (keratin 14)
- LOC124907782 (dual specificity protein phosphatase 22)
- GABARAPL2 (GABA type A receptor associated protein like 2)
- NDUFS6 (NADH:ubiquinone oxidoreductase subunit S6)
- DSG3 (desmoglein 3)
- ANXA3 (annexin A3)
- CDPF1 (cysteine rich DPF motif domain containing 1)
- CCDC186 (coiled-coil domain containing 186)
- IDH1 (isocitrate dehydrogenase (NADP(+)) 1)
- PCDHB16 (protocadherin beta 16)
- MFSD6 (major facilitator superfamily domain containing 6)
- ALDOC (aldolase, fructose-bisphosphate C)
- PGGHG (protein-glucosylgalactosylhydroxylysine glucosidase)
- SLC25A46 (solute carrier family 25 member 46)
- HIBCH (3-hydroxyisobutyryl-CoA hydrolase)
